Organism: Mus musculus
Source: Enrichr library Gene Perturbations from GEO
Set type: genes differentially expressed after knockdown, knockout, mutation or overexpression of the named gene
Resource: http://www.ncbi.nlm.nih.gov/geo/

Up-regulated or higher (262):
Atp5c1-ps, Yes1, Klf2, Ddt, Hspd1, Psmc6, Rps15a, Rad21, Ppia, Vbp1, Gm7334, Anp32b, Sox2, Tbrg1, Lsm4, Ube2d3, Ddx19b, Gh, Hsp90aa1, Pabpc1, Ckap2, Hypk, Ddit4, Oga, Txnrd1,
Aurkb, Tnpo2, Golga7, Snhg1, Mars1, Ndufa2, Klf10, Tm7sf3, Cars1, Farsb, Rpl41, Clk1, Cox6a1, Mff, Rpl14, Dbi, Gm11847, Rpl27a, Nodal, Lsm3, Herpud1, Gadd45a, Dtl, Xpo1, Epb41l4aos,
Rps17, Atp5f1c, Rps6, Rpl3, Usp48, Snrpg, 2810025M15Rik, Nasp, H2az2, Atp5f1a, Cd9, Nono, Cripto, Nop56, Ran, Mrpl35, Txn1, Nop58, Gas5, Tuba1a, Rpl7a, Rsrp1, Mrps31, Rpl7, Gapdh,
Kif22, Ndufb5, Acot13, Napsa, Anln, Zfp960, Rpl23a, Rpl6, Morf4l1, Ppp1cb, Mki67, Hnrnpa2b1, GM19286, Upp1, Lin7c, Uchl1, Tfcp2l1, Eif1, Hsp90ab1, Zmynd11, Ndufa13, Hmgb2, Gm11353, Sf3b2, Tmx2,
Scd2, Spp1, Crlf3, Ppp1cc, Ndufb3, Aars1, Sprr1b, Kpnb1, Ppdpf, Baz2a, Rps11, Atp6v1b2, Psmc2, Yipf4, Trim28, Polr2a, Mrpl13, Plat, Nop53, Matr3, Cct4, Rpl27a-ps4, Rpl21, Gtpbp4, Hspa9,
Tgif1, Ccna2, Dmrt1, Sarnp, Tmem131, G3bp2, Zmiz2, Gm20362, Fn1, Mthfd2, Hif1a, Adh5, Sephs2, Bcl6b, Snrpe, Cdh1, Slc3a2, Ubb, Wdr82, Parp1, Ube2t, Cyc1, Dpm1, Socs2, Sgk1,
Rpl10a, Top2a, Blm, Sec61g, Rpl8, H1f0, Timm13, Rnf181, Cox5b, Ect2, Rbm39, Impact, Ptges3, Mt2, Fmc1, Psmd4, Septin10, Ptp4a1, Thrsp, Mpdu1, Rps27rt, Cox6c, Gpx4, Arl14ep, Anapc11,
Nucleolin, Klf4, H3f3a, Atp5if1, Klf9, Zfp97, Dync1h1, Gm7367, Ago2, Cops4, Brd4, Zfp292, Smc4, Npm1, Snrpd2, Zic3, Ndufa5, Nsmce4a, Ppp1r15b, Atf1, Gars1, Tuba1b, Ier2, Rbbp4, Set,
Cks2, Frrs1, Ivns1abp, Hspa8, Mrps14, Nfyb, Slc7a5, Ppp2r5a, Strn4, Rest, Ftl1-ps2, Kpna2, Gm44502, Fabp3, Tnpo3, Tomm20, Asns, Atg5lrt, H2az1, Hck, Atp6v1a, Sp3, Mrpl30, Pfdn2, Etfa,
Aldh3a1, Bex1, Rtraf, Cox7c, Csnk1a1, Rplp0, Tcof1, Eif4a3, Prc1, Ap3b1, Srsf5, Zfp42, Rps5, Ptma, Cnot1, Sdhb, Eprs1, Rps7, Cpt1a, Eif3a, Fbxo15, Marchf5, Vps28, Kif11, Uck2,
Psat1, Ldhb, Cpne6, Hspe1, Eif4a2, Smc2, Hnrnpk, Prpf8, Aimp1, Tob1, Ndufb11, Srp14

Down-regulated or lower (338):
Aamp, Abcf1, Acta2, Actb, Actg1, Actg2, Actn1, Actn4, Actr3, ADSS, Akr1a1, Aldh7a1, Ankzf1, Anxa1, Anxa2, Anxa3, Anxa5, Anxa6, Ap2m1, Apex1, Aplnr, Apoe, App, Arf1, Arfgap2,
Arln, Arpc3, Asah1, Ass1, Atox1, Atp1b3, Atp5mk, Atp6v0c, Atp6v0e, Atxn10, Banf1, Basp1, Bax, Bcap31, Bex4, Bmp4, Brd2, Bsg, Btg2, Bud31, Calm1, Capn2, Capns1, Capzb, Carhsp1,
Ccn2, Ccne1, Cct3, Cd151, Cd81, Cdc20, Cdc37, Cdc42, Cdkn1c, Cfl1, Cited2, Ckap4, Cks1b, Cldn4, Cldn6, Clmb, Clns1a, Clta, Cmtm7, Cog6, Col18a1, Col4a1, Copb2, Cops6, Coro1c,
Crtap, Csnk1g2, Csrp2, Cstb, Ctnna1, Ctsd, Ctsl, Daxx, Dctn3, Dctpp1, Ddb1, Dmtn, Dscaml1, Dsp, Dstn, Dynll1, Eef1a1, Eef2, Ehmt2, Eif2s1, Eif2s3x, Eif2s3y, Eif3b, Eif3g, Emc8,
Emd, Emp1, Esd, Etf1, Exosc7, F11r, Fgf4, Fkbp4, Folr1, Gabarap, Gbx2, Get3, Gldc, Gm10221, Gm10845, GM20253, Gm2a, Gnai2, Gnas, Golm1, Gpr50, Grk6, Gsk3a, Gsn, Gtf2h4,
Gtse1, H2ac6, H2ax, H3c2, Hbegf, Hcfc1r1, Higd2a, Hikeshi, Hmga2, Hmgn1, Hspa5, Hspg2, Htra1, Hyal2, Id1, Ier3, Igf2, Igf2bp1, Inppl1, Ipo5, Itgb1, Itm2b, Itpk1, Jpt1, Jund,
Kdelr1, Kif1c, Klf5, Krt18, Krt8, Laptm4a, Ldha, Lefty1, Lgals1, Llgl2, Lpp, Lrrc59, Ltbp4, Manf, Map4k4, Mapk6, Marcksl1, Mbd3, Mdh2, Metap1, Mfge8, Midn, Mprip, Mrps24, Mtfr1l,
Myadm, Myl12a, Myl12b, Myo1c, Ndufa11, Ndufa7, Ndufa8, Ndufv1, Nedd8, Nhp2, Nisch, Noct, Nomo1, Nt5dc2, Nup54, Nup93, Oaz1-ps, Ogfr, Id3, Pa2g4, Pabpn1, Pawr, Pcbp1, Pcolce, Pdhb,
Peg3, Perp, Pfdn6, Pfkl, Pfn1, Pgk1, Pgls, Phb2, Phc1, Phf23, Phgdh, Phlda2, Phlda3, Phldb2, Pim1, Pim3, Plin2, Plk2, Plp2, Pnp, Polr2f, Polr2j, Polr2m, Pomp, Ppm1g,
Ppp1r18, Prdx4, Prdx6, Prdx6b, Prnp, Prpf38a, Psma2, Psma4, Psma5, Psmb2, Psmb3, Psmb7, Psmd3, Psmd7, Ptms, Pmp22, Qdpr, Rac1, Raly, Rbm3, Rbm8a, Rbpms, Rcn2, Rfc5, Rhoa,
Rhob, Rnaseh2c, Rnf10, Rnps1, Rpl28, Rpl36, Rpl37a, Rps10, Rps18-ps6, Rps23, Rps25, Rps28, Rps3a1, Rpsa-ps10, Rraga, Rsl24d1, S100a10, S100a11, S100a6, Samm50, Sat1, Sbds, Sdhd, Selenoh, Senp3,
Septin7, Septin9, Serf2, Serpina3g, Serpinh1, Sgip1, Sidt2, Sinhcaf, Slc25a4, Slc2a1, Slc2a3, Slc6a18, Snu13, Snx17, Sox11, Sparc, Sprr2j-ps, Srm, Srrt, Ssr2, Ssr3, Ssrp1, Stip1, Stmp1, Sugt1,
Sumo3, Tagln, Tceal9, Tcf15, Tm9sf2, Tmed2, Tmed9, Tmod3, Tmsb4x, Tpi1, Tpm4, Tpt1, Trp53, Tsc22d1, Tspan4, Tspan9, Tuba3b, Txndc5, Txnl4a, U2af2, Ube2l3, Ube2n, Ube2r2, Ube2s, Uqcrq,
Utf1, Vcp, Vkorc1, Vps29, Wdr1, Wdr45b, Wls, Xpo7, Ywhab, Ywhaz, Zfp706, Zfp982, Zwint

Gene set: Srf homozygous Srf mutant 81 (vector control treatment) mouse GSE1948 sample 1393
Study: GSE1948
